Organism: Homo sapiens
Source: Enrichr library LINCS L1000 Chem Pert
Set type: genes differentially expressed after treatment with a drug or compound
Resource: https://clue.io/

Up-regulated or higher (154):
CEP70, GPNMB, IGFBP5, COL1A2, IDS, TPGS2, QPRT, PLVAP, EXPH5, ANGPTL2, GAGE3, TWIST1, ABCA1, TM7SF2, OLR1, PTPRC, ECM1, TFPI, CYBA, ADH1B, PRKAR2B, SFRP4, MFAP2, PTN, ME1,
G0S2, EIF5A, HLA-DQB1, CKB, EGFL6, FBN1, IL1B, PTGS1, GULP1, A2M, CD99, SERPINF1, DKK3, MMP1, HCAR3, ACKR3, EGR1, CCL20, MXRA5, THBS2, SH3BP5, ITGAV, HHEX, MMP9, TSPAN7,
REEP5, CILP, OPTN, FABP4, LRRC17, ADIPOQ, P4HA1, TCF4, LCN2, SPARCL1, PDGFRA, MDK, BLNK, SCG5, SLC16A7, IGFBP7, TTC3, RBP4, RNASET2, CD9, ST3GAL5, F13A1, IFITM1, COL1A1, H1-2,
SULF1, ADD3, ITM2A, COL11A1, ZC2HC1A, CFB, COL6A1, ALDH5A1, SEMA3C, CPE, GPRC5B, FHL1, PLIN1, ATXN1, IL1R1, THBS4, ATG12, ZNF91, EPHX1, HEXA, COL5A2, SOCS2, DDR2, TRAK2, PLPP3,
MEIS2, DHRS2, ALDH6A1, DAB2, TMEM45A, TBC1D9, CTTN, ENPP2, ECM2, COL15A1, SELENOP, IGFBP2, RHOBTB3, UCP2, LGALS3, COLEC12, IGFBP3, CTSK, VTCN1, BNIP3L, GSTM3, FCGR2B, CHI3L1, GPX3, SDC2,
ERBB4, FRY, MAN1C1, CADM1, CXCL8, FST, ATP2B1, TYROBP, RHOQ, VWA5A, CFI, AP3S1, STC1, TIMP3, DIRAS3, THY1, MAN1A1, BSG, CFD, HLA-DQA1, SST, RAMP1, PLPPR4, ASPN, PLBD1,
CPB1, CD209, XIST, LTBP1

Down-regulated or lower (103):
AKAP1, AKR1B10, ALDH3A1, ARHGEF2, ASCC3, ATMIN, ATP1A1, AURKA, BAZ1A, CALM1, CCNA2, CCNB1, CCT3, CCT4, CDC20, CDC25B, CDC42EP3, CDK1, CEACAM1, CKS2, CLTA, CORO1C, COTL1, CRK, CSE1L,
DDIT4, DDX17, DNAJA1, DNAJB1, EIF2S1, EIF3B, EIF5A, FABP5, FBL, FOSL1, GCH1, HEATR1, HNRNPA1, HOXA5, HSP90AA1, HSPA8, HSPH1, IMPA2, ISG20L2, ITGA6, JADE2, JMJD6, KIF14, KLF4, KRT14,
KRT15, KRT17, KRT18, KRT23, KRT7, KRT81, LBR, MALL, MCL1, MCM3, MELK, MICALL1, MKI67, MKNK2, MTHFD2, MYC, NET1, NOP16, NOP56, OPN3, PCNA, PLAC8, PMP22, PPP2R2A, PSMG1,
RAE1, RBM14, RGS2, RNPS1, RPS4Y1, RRM2, S100A2, SERPINB5, SFN, SMC4, SOX9, SPRR1A, SUV39H1, TBL1X, TIMM9, TIPARP, TOP2A, TPX2, TUBA4A, TXLNA, TYMS, U2AF1, UBE2C, UBE2S, UCK2,
USP22, VAPB, WEE1

Gene set: LJP006 MCF10A 24H-BMS-387032-10
